STK10 knockdown 96h A549
Homo sapiens, Enrichr library L1000 Kinase and GPCR Perturbations

Set type: genes differentially expressed after knockdown, knockout, mutation or overexpression of the named gene
Resource: https://clue.io/

Up-regulated or higher (300):
ABI2, ADAM18, ADAMTS8, ADCK2, ADCYAP1R1, AFDN, AFF2, AGRP, AKT2, ALX3, ANKRD36BP2, ANKS1B, API5, APOOL, ARHGEF15, ASCL2, ATF7IP, ATP2B3, ATP6V0A2, ATRX, BLZF1, BMP3, BMP8A, BMP8B, BRSK2,
C5AR2, CACNA1G, CADM4, CAPN10, CCDC40, CCDC85B, CD22, CD2BP2, CDH20, CDH7, CDH9, CDKN2D, CEBPB, CFAP43, CHAT, CHRNB3, CHRNB4, CINP, CLCN2, CLDN11, CLTC, CNOT9, CPLANE2, DCHS2, DGKE,
DIAPH3, DLEC1, DLGAP1, DMC1, DNAAF1, DNAAF8, DNAH6, DNAH9, DNAI1, DNAI2, DOC2A, DOCK5, DPP6, DRC3, DRD3, E2F2, EEF1A1, EFNA2, ELAC1, ERICH1, ETV3, EVI5, FAM120C, FAM204A, FAM224A,
FBXO4, FBXW10B, FCGR1A, FER1L4, FGF8, FLJ11710, FLJ13224, FOXA2, FOXE3, FUT2, GAPVD1, GDF11, GHSR, GJA5, GJA9, GLE1, GLP1R, GLRA1, GNGT1, GNL3LP1, GP5, GPR31, GPR39, GPR4, GPR50,
GRIA1, GRIN1, GRIN2D, GRM8, GSTT4, GUCY1B2, GUCY2D, H2BC13, H4C7, HEXA-AS1, HOXB8, HS3ST3B1, HYDIN, IFT54, IGH, IKBKB, INPP5B, INSL6, IQCH, IRS4, ISG20L2, ITSN2, JAK3, KCNE1, KCNH1,
KIAA0087, KIR3DX1, KISS1, KLHL35, KLK13, KLK15, KNL1, KRT37, KRTAP1-3, LCOR, LFNG, LILRA1, LILRA5, LLPH, LMAN2, LOC100127886, LOC100130741, LOC100131298, LOC100287483, LOC145678, LOC202181, LOC51145, LOC730227, LRRC3, LRRC75B,
MAGOH2P, MAPK8IP1, MBD2, MBL1P, MC3R, MCF2, MEAK7, MEF2A, MGC2889, MMP26, MOS, MR1, MROH9, MRPL20, MRPL41, MRPS12, MTMR10, MTMR7, MTMR8, MTNR1B, MTRF1L, MUSK, MYO7A, MYO7B, N4BP2L2-IT2,
NARS2, NEU2, NEUROG3, NF2, NIPAL3, NKX2-5, NOCT, NOP16, NOS1, NPFFR1, NPHP1, NSD1, NUDT7, NUS1P3, OR10C1, OR10H2, OR12D2, OR2F1, OR2J2, OSGIN2, P2RX2, PAK1, PAK5, PAPOLA, PAPOLB,
PBOV1, PCYT1B, PDE12, PGLYRP4, PIK3CG, PKD2L2, PKNOX1, PLA2R1, PLCH1, PML, POU3F3, PPARA, PPIA, PPP4R4, PRDM11, PRDM13, PRKAA2, PRKAG2, PRO2964, PTENP1, PURG, PYGO1, QSER1, RAB30, RAPSN,
RARS2, RAVER2, RCVRN, RDH8, REPS1, RGS7, RORB, ROS1, RPAIN, RPL8, RPL9, RPS15, RPS6, RSF1, RXFP3, SARDH, SCAND2P, SCN10A, SERGEF, SHH, SIK2, SLC12A4, SLC25A42, SLC35F5, SLC49A3,
SMAD9, SMIM2, SNTB2, SP3P, SRD5A3, STAMBPL1, STK38, SUGP1, TACR1, TAF4B, TAS2R9, TEC, TEX28, TIAM1, TLL2, TMEM8B, TMSB10, TNFRSF9, TNIP3, TOR1A, TRAV8-3, TRBV10-2, TRIM62, TRMT44, TRMT9B,
TRPC3, TRPC5, TRPV5, TTTY2, UBC, USP2, VIPR2, VPS53, WNT1, WRNIP1, XYLB, YIPF4, ZFHX2, ZNF205-AS1, ZNF224, ZNF234, ZNF362, ZNF391, ZNF440, ZNF460, ZNF614, ZNF771, ZNF81, ZP2, ZPR1P1

Down-regulated or lower (300):
AARSD1 ABCB11 ACADS ACRV1 ACSL6 ACTL7B ACTR5 ADAMTSL4 ADPRH AGFG2 AGMAT AGRN AKAP4 ALG12 AMBRA1 AMIGO2 ANGEL2 ANKRD53 APBB3 APOF APOM APTX ARHGAP28 ARMH3 ART4
AZGP1P1 BCKDHB BMP10 BMP2K BRD7P3 BRD8 BTN1A1 C1D C1orf159 C1QBP C2orf72 CACTIN CAPN11 CAT CCDC25 CCDC28A CCL16 CD37 CD5L CDH22 CDHR2 CENPM CEP162 CEP72 CHAF1A
CHRNE CLCN1 COA7 COLQ CPS1-IT1 CRX CRYBA4 CTDSPL CUL9 CYP20A1 CYP2C9 CYP4F2 DARS2 DCLK2 DDX28 DELE1 DHX35 DYRK1A ECH1 EFNA4 EIF4ENIF1 EPM2A ERCC8 ESS2 EXOC6B
F11 FABP2 FAM149B1 FAM66D FCN2 FEV FNDC3A FNDC8 FOXRED2 FRS3 FSTL4 FZR1 GCAT GCKR GIN1 GIPR GLP2R GLUD2 GMEB1 GNA11 GNAO1 GPATCH4 GRIK2 GSK3A GUCY1A2
H2BC11 H3C3 HAO1 HCFC1 HDAC5 HEYL HROB HTR1D HUNK IL3 IMPG2 INSRR INTS15 INTS7 INTS9 IPO5 IQCB1 IRF2BP1 ITGB3 JPH3 KANK3 KCNC4 KCTD2 KDM3B KDM8
KRT81 KRT83 KRTAP5-9 LILRA6 LILRB3 LINC01963 LINC03124 LMF2 LOC100288594 LOC100506571 LOC80054 LPAL2 LRIT1 LSM12 LSM5 LTA LYPLA2 LYPLA2P1 MADCAM1 MASP1 MCM9 MED15 MED4 MEF2D MIA2
MRPS16 MS4A5 MTERF1 MTMR6 NAA80 NAGLU NCAPH2 NCLN NDST3 NEUROD6 NEUROG1 NFIC NFX1 NKX3-1 NME1 NMT1 NOL12 NR1I3 NRF1 NUFIP1 NUP188 NYX OAZ3 OCRL OTUD7B
PALB2 PAX3 PCDH1 PCDHGA11 PCDHGB5 PCDHGC3 PCNA PDE3A PDHA2 PGK2 PGM3 PHF1 PHF7 PHYHIP PLAAT2 PLEKHM2 POLDIP3 PON1 PPP1R11 PRAMEF10 PRKG2 PRODH2 PRORP PROZ PSMA2
PTCD1 PTPRN RABEP2 RABL3 RAD51 RANBP10 RANGAP1 RARA RBM19 RCL1 RHBDD3 RHO RNF220 RNLS RPL39 RPS12 RPS29 RRH RRP9 RTL10 RUSF1 RWDD2A RYK S1PR2 SAFB2
SCAP SCN2B SDHB SETDB1 SH3GL1 SHBG SHCBP1L SHMT1 SHPK SIRT1 SIRT5 SLC17A2 SLC22A1 SLC30A3 SLC66A1 SLC6A16 SLC6A5 SLC7A5 SLITRK2 SMYD5 SPACA1 SPATA31C2 SREK1 ST3GAL4 ST6GAL1
STK11 SULT1E1 SUMO2 TAF5 TAF6 TAF9 TAT TBC1D15 TBC1D22A TBX6 TCF3 TCP11 TEX13A TFR2 THNSL1 THUMPD2 TMCO6 TNFRSF13B TNKS TOP3A TRIM17 TRMO TRPC7 TRPM2 TSKS
TTC33 TTLL12 TTPA TUBA8 TYMS UBE2B UBOX5 USP22 USP49 USP5 UTP25 VPS11 WDR55 WNT8B WSB1 YY1AP1 ZBP1 ZBTB1 ZBTB7A ZFP36L1 ZMYM3 ZNF280B ZNF335 ZSCAN12 ZSWIM1
